# Methotrexate_SW 1088

Organism: Homo sapiens
Source: Harmonizome dataset Tahoe Therapeutics Tahoe 100M Perturbation Atlas
Set type: drug perturbation
Association: gene-drug perturbation associations by differential expression of gene following drug perturbation
Measurement: gene expression by RNA-seq

Methotrexate perturbation in SW 1088 cell line (Tahoe Therapeutics)

Increased expression (100):
COL6A3, FNDC3B, PHLDA1, KMT2E, B2M, COL4A1, MYH9, ERRFI1, RNF145, HYCC1, LOXL2, COL5A1, DSCAM, ARRDC3, TENT5A, SLC4A7, IGFBP7, HSP90AB1, ACTN1, HIF1A, AKAP9, GSE1, NAV1, RTN4, TPM3,
DPYSL2, SCD, IQGAP1, PIAS1, AKAP12, RAB8B, SPRED2, ATP13A3, FRMD4A, CALD1, AUTS2, GBE1, LAMC1, CALR, EEF2, MACF1, MATR3, COL1A2, UGCG, ELL2, ACTN4, CACUL1, ARB2A, YWHAQ, UBC,
MSN, ACSL3, CHD9, PRKCA, MBD5, CALM2, BRD4, AVL9, MYLK, FLNA, HUWE1, ZNF395, CSNK1A1, SEC22A, HNRNPR, IST1, PKM, SPARC, KCNMA1, SBF2, AKAP13, ZBTB20, SLC2A1, SLC20A1, GIGYF2,
TXNL1, SFPQ, ZBTB1, VMP1, ANXA2, SYNGAP1, NIPSNAP2, ATP2A2, WDR41, APLP2, THBS1, DHFR, TAGLN2, ZCCHC7, UBE2D3, TANK, RAB31, PSD3, NAMPT, PPP1R12A, TGFB2, FERMT2, BIRC2, ABLIM3, BCAR3

Decreased expression (100):
- TIMP3 (TIMP metallopeptidase inhibitor 3)
- HSPA5 (heat shock protein family A (Hsp70) member 5)
- HSP90B1 (heat shock protein 90 beta family member 1)
- GAPDH (glyceraldehyde-3-phosphate dehydrogenase)
- TGFBI (transforming growth factor beta induced)
- TMSB10 (thymosin beta 10)
- TMEM158 (transmembrane protein 158)
- HLA-B (major histocompatibility complex, class I, B)
- SPDYA (speedy/RINGO cell cycle regulator family member A)
- SERPINE2 (serpin family E member 2)
- ZMYND8 (zinc finger MYND-type containing 8)
- CANX (calnexin)
- CXCL8 (C-X-C motif chemokine ligand 8)
- P4HA2 (prolyl 4-hydroxylase subunit alpha 2)
- RAD51B (RAD51 paralog B)
- ZC3HAV1 (zinc finger CCCH-type containing, antiviral 1)
- FBXO11 (F-box protein 11)
- SDC4 (syndecan 4)
- WSB1 (WD repeat and SOCS box containing 1)
- DPYD (dihydropyrimidine dehydrogenase)
- SOD2 (superoxide dismutase 2)
- CA12 (carbonic anhydrase 12)
- VDAC1 (voltage dependent anion channel 1)
- FTL (ferritin light chain)
- PLOD1 (procollagen-lysine,2-oxoglutarate 5-dioxygenase 1)
- GNB1 (G protein subunit beta 1)
- YWHAB (tyrosine 3-monooxygenase/tryptophan 5-monooxygenase activation protein beta)
- ANLN (anillin, actin binding protein)
- ARPC2 (actin related protein 2/3 complex subunit 2)
- TFPI2 (tissue factor pathway inhibitor 2)
- FNDC3A (fibronectin type III domain containing 3A)
- OSMR (oncostatin M receptor)
- NAV2 (neuron navigator 2)
- BIRC6 (baculoviral IAP repeat containing 6)
- TIMP1 (TIMP metallopeptidase inhibitor 1)
- CLIC4 (CLIC family member 4)
- CALU (calumenin)
- FUS (FUS DNA/RNA binding protein)
- CD55 (CD55 molecule (Cromer blood group))
- PTGS2 (prostaglandin-endoperoxide synthase 2)
- RICTOR (RPTOR independent companion of MTOR complex 2)
- IMMP2L (inner mitochondrial membrane peptidase subunit 2)
- FN1 (fibronectin 1)
- LPP (LIM domain containing preferred translocation partner in lipoma)
- XPO1 (exportin 1)
- TPT1 (tumor protein, translationally-controlled 1)
- GOLGB1 (golgin B1)
- SLC25A37 (solute carrier family 25 member 37)
- PTPRM (protein tyrosine phosphatase receptor type M)
- PRPF40A (pre-mRNA processing factor 40A)
- UBR5 (ubiquitin protein ligase E3 component n-recognin 5)
- RPS19 (ribosomal protein S19)
- HMGA2 (high mobility group AT-hook 2)
- ASCC3 (activating signal cointegrator 1 complex subunit 3)
- MKLN1 (muskelin 1)
- RPS23 (ribosomal protein S23)
- VIM (vimentin)
- COL6A2 (collagen type VI alpha 2 chain)
- MAGT1 (magnesium transporter 1)
- TMEM263 (transmembrane protein 263)
- TMEM45A (transmembrane protein 45A)
- FKBP10 (FKBP prolyl isomerase 10)
- CDR2 (cerebellar degeneration related protein 2)
- TRPC1 (transient receptor potential cation channel subfamily C member 1)
- SH3RF3 (SH3 domain containing ring finger 3)
- PTGES2 (prostaglandin E synthase 2)
- NRXN3 (neurexin 3)
- PAIP2 (poly(A) binding protein interacting protein 2)
- SENP6 (SUMO specific peptidase 6)
- SMURF2 (SMAD specific E3 ubiquitin protein ligase 2)
- FNIP1 (folliculin interacting protein 1)
- CHD6 (chromodomain helicase DNA binding protein 6)
- INTS6 (integrator complex subunit 6)
- ARHGAP12 (Rho GTPase activating protein 12)
- ATP2B1 (ATPase plasma membrane Ca2+ transporting 1)
- MAML3 (mastermind like transcriptional coactivator 3)
- MYO9A (myosin IXA)
- HSP90AA1 (heat shock protein 90 alpha family class A member 1)
- JMJD1C (jumonji domain containing 1C)
- HIP1 (huntingtin interacting protein 1)
- SEC63 (SEC63 protein translocation regulator)
- CKAP4 (cytoskeleton associated protein 4)
- RHOA (ras homolog family member A)
- IL6ST (interleukin 6 cytokine family signal transducer)
- DHRSX (dehydrogenase/reductase X-linked)
- TAX1BP1 (Tax1 binding protein 1)
- OSBPL8 (oxysterol binding protein like 8)
- HERC4 (HECT and RLD domain containing E3 ubiquitin protein ligase 4)
- PTPN14 (protein tyrosine phosphatase non-receptor type 14)
- PLOD2 (procollagen-lysine,2-oxoglutarate 5-dioxygenase 2)
- BRIP1 (BRCA1 interacting DNA helicase 1)
- UMAD1 (UBAP1-MVB12-associated (UMA) domain containing 1)
- TRPC4AP (transient receptor potential cation channel subfamily C member 4 associated protein)
- PRKRIP1 (PRKR interacting protein 1)
- RPS27A (ribosomal protein S27a)
- USO1 (USO1 vesicle transport factor)
- SUCLG2 (succinate-CoA ligase GDP-forming subunit beta)
- UBE2K (ubiquitin conjugating enzyme E2 K)
- IGFBP3 (insulin like growth factor binding protein 3)
- SOX5 (SRY-box transcription factor 5)
